Organism: Homo sapiens
Source: Harmonizome dataset CMAP Signatures of Differentially Expressed Genes for Small Molecules
Set type: small molecule perturbation
Association: gene-small molecule associations by differential expression of gene following small molecule perturbation
Measurement: gene expression by microarray

Increased expression (99):
- AHCYL1 (adenosylhomocysteinase like 1)
- NR4A2 (nuclear receptor subfamily 4 group A member 2)
- CLCN7 (Cl-/H+ antiporter 7)
- PCSK6 (proprotein convertase subtilisin/kexin type 6)
- PDE10A (phosphodiesterase 10A)
- PCDHB13 (protocadherin beta 13)
- ICAM1 (intercellular adhesion molecule 1)
- TM4SF1 (transmembrane 4 L six family member 1)
- DEFB126 (defensin beta 126)
- HEXA (hexosaminidase subunit alpha)
- EMP3 (epithelial membrane protein 3 (MAM blood group))
- LAMC2 (laminin subunit gamma 2)
- OGDHL (oxoglutarate dehydrogenase L)
- NR2F1 (nuclear receptor subfamily 2 group F member 1)
- IL36R (interleukin 36 receptor)
- ZNF442 (zinc finger protein 442)
- DNAJC4 (DnaJ heat shock protein family (Hsp40) member C4)
- CSF2RB (colony stimulating factor 2 receptor subunit beta)
- CRKL (CRK like proto-oncogene, adaptor protein)
- PTN (pleiotrophin)
- CRTC1 (CREB regulated transcription coactivator 1)
- LILRA6 (leukocyte immunoglobulin like receptor A6)
- TTC38 (tetratricopeptide repeat domain 38)
- KIAA0319L (KIAA0319 like)
- ALOX15 (arachidonate 15-lipoxygenase)
- HDAC7 (histone deacetylase 7)
- ACRV1 (acrosomal vesicle protein 1)
- MTA1 (metastasis associated 1)
- IGFBP5 (insulin like growth factor binding protein 5)
- VDR (vitamin D receptor)
- ADARB1 (adenosine deaminase RNA specific B1)
- BTBD7 (BTB domain containing 7)
- LIMCH1 (LIM and calponin homology domains 1)
- NEURL1 (neuralized E3 ubiquitin protein ligase 1)
- ADRA1A (adrenoceptor alpha 1A)
- SIRT5 (sirtuin 5)
- IRS2 (insulin receptor substrate 2)
- GYG2 (glycogenin 2)
- RIMS3 (regulating synaptic membrane exocytosis 3)
- CTIF (cap binding complex dependent translation initiation factor)
- TMEM53 (transmembrane protein 53)
- LRRFIP1 (LRR binding FLII interacting protein 1)
- E2F4 (E2F transcription factor 4)
- SCLY (selenocysteine lyase)
- CCDC68 (coiled-coil domain containing 68)
- SLN (sarcolipin)
- ISG20 (interferon stimulated exonuclease gene 20)
- PDE6B (phosphodiesterase 6B)
- LRRC37A3 (leucine rich repeat containing 37 member A3)
- TENT5C (terminal nucleotidyltransferase 5C)
- SSBP1 (single stranded DNA binding protein 1)
- ADAM22 (ADAM metallopeptidase domain 22)
- PON3 (paraoxonase 3)
- CD80 (CD80 molecule)
- ID4 (inhibitor of DNA binding 4)
- NR2E3 (nuclear receptor subfamily 2 group E member 3)
- AMPH (amphiphysin)
- FFAR2 (free fatty acid receptor 2)
- MARK4 (microtubule affinity regulating kinase 4)
- ADORA1 (adenosine A1 receptor)
- SLC17A6 (solute carrier family 17 member 6)
- DOCK4 (dedicator of cytokinesis 4)
- TGM1 (transglutaminase 1)
- MLLT10 (MLLT10 histone lysine methyltransferase DOT1L cofactor)
- LPXN (leupaxin)
- ZIC3 (Zic family zinc finger 3)
- MCAM (melanoma cell adhesion molecule)
- DNAAF1 (dynein axonemal assembly factor 1)
- HOMER3 (homer scaffold protein 3)
- QKI (QKI, KH domain containing RNA binding)
- CFAP410 (cilia and flagella associated protein 410)
- ADCY7 (adenylate cyclase 7)
- TGFB2 (transforming growth factor beta 2)
- NUDT7 (nudix hydrolase 7)
- ICOSLG (inducible T cell costimulator ligand)
- SPRR1A (small proline rich protein 1A)
- DLG5 (discs large MAGUK scaffold protein 5)
- CD70 (CD70 molecule)
- NECAB3 (N-terminal EF-hand calcium binding protein 3)
- LMAN1 (lectin, mannose binding 1)
- TSPAN2 (tetraspanin 2)
- RPL10 (ribosomal protein L10)
- FGFR2 (fibroblast growth factor receptor 2)
- CST6 (cystatin E/M)
- MOGAT2 (monoacylglycerol O-acyltransferase 2)
- CRMP1 (collapsin response mediator protein 1)
- HSPG2 (heparan sulfate proteoglycan 2)
- GAB2 (GRB2 associated binding protein 2)
- SLC67A1-AS (SLC67A1 antisense RNA)
- NR4A1 (nuclear receptor subfamily 4 group A member 1)
- CDC25C (cell division cycle 25C)
- ABHD18 (abhydrolase domain containing 18)
- MAPK7 (mitogen-activated protein kinase 7)
- EIF4EBP2 (eukaryotic translation initiation factor 4E binding protein 2)
- IL6ST (interleukin 6 cytokine family signal transducer)
- PSD3 (pleckstrin and Sec7 domain containing 3)
- STXBP5L (syntaxin binding protein 5L)
- RABGAP1L (RAB GTPase activating protein 1 like)
- DNAJB12 (DnaJ heat shock protein family (Hsp40) member B12)

Decreased expression (99):
- SIX1 (SIX homeobox 1)
- TPST1 (tyrosylprotein sulfotransferase 1)
- DEAF1 (DEAF1 transcription factor)
- H2AC17 (H2A clustered histone 17)
- DYNC2H1 (dynein cytoplasmic 2 heavy chain 1)
- MITF (melanocyte inducing transcription factor)
- TRAIP (TRAF interacting protein)
- PARPBP (PARP1 binding protein)
- BBS7 (Bardet-Biedl syndrome 7)
- MAP9 (microtubule associated protein 9)
- USP20 (ubiquitin specific peptidase 20)
- THRAP3 (thyroid hormone receptor associated protein 3)
- THBS3 (thrombospondin 3)
- MAST3 (microtubule associated serine/threonine kinase 3)
- ZNF205 (zinc finger protein 205)
- FBXO31 (F-box protein 31)
- CORT (cortistatin)
- OR7E156P (olfactory receptor family 7 subfamily E member 156 pseudogene)
- PLCXD1 (phosphatidylinositol specific phospholipase C X domain containing 1)
- MIS18BP1 (MIS18 binding protein 1)
- VASH1 (vasohibin 1)
- ITGA3 (integrin subunit alpha 3)
- MC1R (melanocortin 1 receptor)
- HERC5 (HECT and RLD domain containing E3 ubiquitin protein ligase 5)
- ZNF665 (zinc finger protein 665)
- SLC25A20 (solute carrier family 25 member 20)
- INCENP (inner centromere protein)
- NPIPB3 (nuclear pore complex interacting protein family member B3)
- CBX8 (chromobox 8)
- ZBTB25 (zinc finger and BTB domain containing 25)
- TNFRSF11A (TNF receptor superfamily member 11a)
- CSAD (cysteine sulfinic acid decarboxylase)
- SULT4A1 (sulfotransferase family 4A member 1)
- PADI2 (peptidyl arginine deiminase 2)
- TMC7 (transmembrane channel like 7)
- ETNK2 (ethanolamine kinase 2)
- MYL5 (myosin light chain 5)
- WDR62 (WD repeat domain 62)
- HOXC10 (homeobox C10)
- URB2 (URB2 ribosome biogenesis homolog)
- PRMT7 (protein arginine methyltransferase 7)
- CCT6B (chaperonin containing TCP1 subunit 6B)
- GMPR (guanosine monophosphate reductase)
- PRELID3A (PRELI domain containing 3A)
- NR1D2 (nuclear receptor subfamily 1 group D member 2)
- ZNF250 (zinc finger protein 250)
- DENND4A (DENN domain containing 4A)
- ZNF324 (zinc finger protein 324)
- CGA (glycoprotein hormones, alpha polypeptide)
- ZNF276 (zinc finger protein 276)
- ODAD2 (outer dynein arm docking complex subunit 2)
- ZNF428 (zinc finger protein 428)
- GAREM1 (GRB2 associated regulator of MAPK1 subtype 1)
- CCP110 (centriolar coiled-coil protein 110)
- UNC93B1 (unc-93B1 regulator of TLR signaling)
- ZFHX3 (zinc finger homeobox 3)
- SCML2 (Scm polycomb group protein like 2)
- SERPINA5 (serpin family A member 5)
- UPP1 (uridine phosphorylase 1)
- CDK3 (cyclin dependent kinase 3)
- PARP12 (poly(ADP-ribose) polymerase family member 12)
- F2R (coagulation factor II thrombin receptor)
- ZFP69B (ZFP69 zinc finger protein B)
- TWF2 (twinfilin actin binding protein 2)
- RASSF1 (Ras association domain family member 1)
- GTPBP2 (GTP binding protein 2)
- KMT5A (lysine methyltransferase 5A)
- CTSV (cathepsin V)
- RNF123 (ring finger protein 123)
- RIN2 (Ras and Rab interactor 2)
- ATAD5 (ATPase family AAA domain containing 5)
- NUP62CL (nucleoporin 62 C-terminal like)
- NKAIN1 (sodium/potassium transporting ATPase interacting 1)
- LIME1 (Lck interacting transmembrane adaptor 1)
- C14orf93 (chromosome 14 open reading frame 93)
- SPINK5 (serine peptidase inhibitor Kazal type 5)
- APOLD1 (apolipoprotein L domain containing 1)
- ZNF219 (zinc finger protein 219)
- VGF (VGF nerve growth factor inducible)
- ARHGEF10L (Rho guanine nucleotide exchange factor 10 like)
- APPL1 (adaptor protein, phosphotyrosine interacting with PH domain and leucine zipper 1)
- BAGE (B melanoma antigen)
- NKX3-2 (NK3 homeobox 2)
- NEK11 (NIMA related kinase 11)
- MAPKBP1 (mitogen-activated protein kinase binding protein 1)
- F3 (coagulation factor III, tissue factor)
- MVP (major vault protein)
- C3 (complement C3)
- OR12D2 (olfactory receptor family 12 subfamily D member 2)
- RNF2 (ring finger protein 2)
- GAMT (guanidinoacetate N-methyltransferase)
- DGCR11 (DiGeorge syndrome critical region gene 11)
- DNAJB2 (DnaJ heat shock protein family (Hsp40) member B2)
- ERN2 (endoplasmic reticulum to nucleus signaling 2)
- ARC (activity regulated cytoskeleton associated protein)
- WDR25 (WD repeat domain 25)
- ELOVL4 (ELOVL fatty acid elongase 4)
- METTL16 (methyltransferase 16, RNA N6-adenosine)
- ACSL4 (acyl-CoA synthetase long chain family member 4)

Set: danazol-1538
